Gene list: CPC014 HA1E 6H-BRD-U33728988-10.0
Species: Homo sapiens
Database: Enrichr library LINCS L1000 Chem Pert
Set type: genes differentially expressed after treatment with a drug or compound
Resource: https://clue.io/

Up-regulated or higher (56):
- ELAC2 (elaC ribonuclease Z 2)
- GPC4 (glypican 4)
- CREBBP (CREB binding lysine acetyltransferase)
- GNA15 (G protein subunit alpha 15)
- ARGLU1 (arginine and glutamate rich 1)
- ATP2A3 (ATPase sarcoplasmic/endoplasmic reticulum Ca2+ transporting 3)
- BIN3 (bridging integrator 3)
- CASKIN2 (CASK interacting protein 2)
- CTRL (chymotrypsin like)
- NR4A3 (nuclear receptor subfamily 4 group A member 3)
- AMDHD2 (amidohydrolase domain containing 2)
- ALDH1L1 (aldehyde dehydrogenase 1 family member L1)
- EHD3 (EH domain containing 3)
- NR0B1 (nuclear receptor subfamily 0 group B member 1)
- NRCAM (neuronal cell adhesion molecule)
- FBXO9 (F-box protein 9)
- STK38 (serine/threonine kinase 38)
- IPO9 (importin 9)
- PRPF18 (pre-mRNA processing factor 18)
- CA4 (carbonic anhydrase 4)
- DLGAP2 (DLG associated protein 2)
- KIF5C (kinesin family member 5C)
- PTMA (prothymosin alpha)
- ANXA2P1 (annexin A2 pseudogene 1)
- AMN (amnion associated transmembrane protein)
- CD24 (CD24 molecule)
- ATP2B3 (ATPase plasma membrane Ca2+ transporting 3)
- KLF9 (KLF transcription factor 9)
- ZNF132 (zinc finger protein 132)
- ATP2B1 (ATPase plasma membrane Ca2+ transporting 1)
- NR4A2 (nuclear receptor subfamily 4 group A member 2)
- ATN1 (atrophin 1)
- KDR (kinase insert domain receptor)
- TCF20 (transcription factor 20)
- ZNF629 (zinc finger protein 629)
- LYRM9 (LYR motif containing 9)
- HDAC6 (histone deacetylase 6)
- ATXN7L1 (ataxin 7 like 1)
- PIGH (phosphatidylinositol glycan anchor biosynthesis class H)
- CDC14B (cell division cycle 14B)
- ANKRD10 (ankyrin repeat domain 10)
- ZFPL1 (zinc finger protein like 1)
- ANXA2P2 (annexin A2 pseudogene 2)
- KLHL27 (kelch like family member 27)
- CGGBP1 (CGG triplet repeat binding protein 1)
- MALT1 (MALT1 paracaspase)
- ARHGEF17 (Rho guanine nucleotide exchange factor 17)
- AKAP13 (A-kinase anchoring protein 13)
- ABCF2 (ATP binding cassette subfamily F member 2)
- ZNF10 (zinc finger protein 10)
- ZNF821 (zinc finger protein 821)
- S100A13 (S100 calcium binding protein A13)
- NR0B2 (nuclear receptor subfamily 0 group B member 2)
- CENPN (centromere protein N)
- LRPAP1 (LDL receptor related protein associated protein 1)
- ACO2 (aconitase 2)

Down-regulated or lower (58):
- RFX5 (regulatory factor X5)
- GTF2E2 (general transcription factor IIE subunit 2)
- BAX (BCL2 associated X, apoptosis regulator)
- AHNAK (AHNAK nucleoprotein)
- GGA1 (golgi associated, gamma adaptin ear containing, ARF binding protein 1)
- MEST (mesoderm specific transcript)
- CACNA1I (calcium voltage-gated channel subunit alpha1 I)
- LILRA6 (leukocyte immunoglobulin like receptor A6)
- ZNF79 (zinc finger protein 79)
- GAPDH (glyceraldehyde-3-phosphate dehydrogenase)
- DICER1 (dicer 1, ribonuclease III)
- ZNHIT3 (zinc finger HIT-type containing 3)
- PLSCR1 (phospholipid scramblase 1)
- CHM (CHM Rab escort protein)
- MELK (maternal embryonic leucine zipper kinase)
- ZNHIT2 (zinc finger HIT-type containing 2)
- ZNHIT6 (zinc finger HIT-type containing 6)
- CELSR3 (cadherin EGF LAG seven-pass G-type receptor 3)
- C14orf93 (chromosome 14 open reading frame 93)
- ZNF586 (zinc finger protein 586)
- ZNF783 (zinc finger protein 783)
- ABCG1 (ATP binding cassette subfamily G member 1)
- DKC1 (dyskerin pseudouridine synthase 1)
- CORO1A (coronin 1A)
- ATP5MJ (ATP synthase membrane subunit j)
- CPD (carboxypeptidase D)
- COL8A1 (collagen type VIII alpha 1 chain)
- FKBP1A (FKBP prolyl isomerase 1A)
- ZSCAN5A (zinc finger and SCAN domain containing 5A)
- ASIC2 (acid sensing ion channel subunit 2)
- RAI14 (retinoic acid induced 14)
- AIMP2 (aminoacyl tRNA synthetase complex interacting multifunctional protein 2)
- PRL (prolactin)
- ATP5PF (ATP synthase peripheral stalk subunit F6)
- CTSD (cathepsin D)
- NOP14-AS1 (NOP14 antisense RNA 1)
- FRMD8 (FERM domain containing 8)
- DHRS2 (dehydrogenase/reductase 2)
- EML3 (EMAP like 3)
- CLEC16A (C-type lectin domain containing 16A)
- ZPBP (zona pellucida binding protein)
- ATF4 (activating transcription factor 4)
- INPP5B (inositol polyphosphate-5-phosphatase B)
- ZSCAN12 (zinc finger and SCAN domain containing 12)
- CPA2 (carboxypeptidase A2)
- DOCK6 (dedicator of cytokinesis 6)
- CUL9 (cullin 9)
- CLUL1 (clusterin like 1)
- CASC3 (CASC3 exon junction complex subunit)
- ZSWIM1 (zinc finger SWIM-type containing 1)
- SPDL1 (spindle apparatus coiled-coil protein 1)
- USP14 (ubiquitin specific peptidase 14)
- ABHD2 (abhydrolase domain containing 2, acylglycerol lipase)
- COX7C (cytochrome c oxidase subunit 7C)
- HSPH1 (heat shock protein family H (Hsp110) member 1)
- TOP2A (DNA topoisomerase II alpha)
- AP1M2 (adaptor related protein complex 1 subunit mu 2)
- ZNF787 (zinc finger protein 787)
